CPC018 HT29 6H-rosiglitazone hydrochloride-10.0
Homo sapiens, Enrichr library LINCS L1000 Chem Pert

Set type: genes differentially expressed after treatment with a drug or compound
Resource: https://clue.io/

Up-regulated or higher (31):
- ALDOB (aldolase, fructose-bisphosphate B)
- ANK1 (ankyrin 1)
- APBA1 (amyloid beta precursor protein binding family A member 1)
- C1orf35 (chromosome 1 open reading frame 35)
- CAPRIN1 (cell cycle associated protein 1)
- CCHCR1 (coiled-coil alpha-helical rod protein 1)
- CPN2 (carboxypeptidase N subunit 2)
- DCK (deoxycytidine kinase)
- ESS2 (ess-2 spliceosome associated protein)
- GIT2 (GIT ArfGAP 2)
- HEBP1 (heme binding protein 1)
- HLF (HLF transcription factor, PAR bZIP family member)
- HLTF (helicase like transcription factor)
- ICAM3 (intercellular adhesion molecule 3)
- ITGA6 (integrin subunit alpha 6)
- LIMCH1 (LIM and calponin homology domains 1)
- MBNL1 (muscleblind like splicing regulator 1)
- MLNR (motilin receptor)
- MSH6 (mutS homolog 6)
- NFATC3 (nuclear factor of activated T cells 3)
- PTK2B (protein tyrosine kinase 2 beta)
- QTGAL (queuosine-tRNA galactosyltransferase)
- RAB11FIP2 (RAB11 family interacting protein 2)
- RBMS1 (RNA binding motif single stranded interacting protein 1)
- RFPL2 (ret finger protein like 2)
- SLC38A6 (solute carrier family 38 member 6)
- SMC1A (structural maintenance of chromosomes 1A)
- SMNDC1 (survival motor neuron domain containing 1)
- SPEN (spen family transcriptional repressor)
- TCERG1 (transcription elongation regulator 1)
- TSPAN3 (tetraspanin 3)

Down-regulated or lower (9):
- ARHGAP33 (Rho GTPase activating protein 33)
- COLQ (collagen like tail subunit of asymmetric acetylcholinesterase)
- GORASP2 (golgi reassembly stacking protein 2)
- ATRAID (all-trans retinoic acid induced differentiation factor)
- HBB (hemoglobin subunit beta)
- ATP6V0A1 (ATPase H+ transporting V0 subunit a1)
- QKI (QKI, KH domain containing RNA binding)
- LRPAP1 (LDL receptor related protein associated protein 1)
- ADAT1 (adenosine deaminase tRNA specific 1)
